Organism: Homo sapiens
Source: Harmonizome dataset LINCS L1000 CMAP Signatures of Differentially Expressed Genes for Small Molecules
Set type: small molecule perturbation
Association: gene-small molecule associations by differential expression of gene following small molecule perturbation
Measurement: gene expression by L1000 assay

Increased expression (26):
HMGCS1 SCD FDFT1 IDI1 HMGCR ACLY FDPS LSS DHCR7 NSDHL INSIG1 EBP LDLR SQLE TMEM97 ACAT2 NPC1 SCGB1D2 DHCR24 ACSL3 HSD17B7 CYP51A1 ELOVL6 DDIT4 MSMO1
FADS2

Decreased expression (8):
APOD, CRYAB, GSTM3, IGFBP2, PRKAR2B, PTGDS, S100A8, TPD52L1

Set: BRD-K18595892_1-{[2-(4-chlorophenyl)-5-methyl-1,3-oxazol-4-yl]methyl}-N-[2-(dipropylamino)ethyl]piperidine-4-carboxamide_VCAP_6.0_h_10.0_um
